Organism: Rattus norvegicus
Source: Enrichr library TG GATES 2020
Set type: genes differentially expressed in rat or human cells and tissues after a compound
Resource: https://toxico.nibiohn.go.jp/english/

Genes (485):
Abca1, Abcb1a, Abhd5, Acaca, Acad10, Acat1, Ackr3, Ackr4, Acly, Acot12, Acox2, Acp2, Acsl3, Acsm3, Acsm5, Acyp2, Adamts1, Adamts7, Adamtsl4, Adcy6, Adora2b, Adra1b, Adra2b, Aebp2, Afmid,
Ajuba, Akap12, Akr1c8, Alcam, Aldh3a1, Alkbh1, Ankh, Ankrd46, Anks4b, Apbb2, Appl2, Arhgap6, Arhgef26, Arhgef37, Asb5, Asph, Atf4, Atoh8, Atosa, Atp11b, Atp11c, Atp1b3, B3gnt2, B4galnt1, B4galt6,
Bbs2, Bbs5, Bbs9, Bcl2l11, Bcl6b, Bkgd, Bpnt1, Bri3, Btg2, Bud23, C1h11orf24, C2cd2l, C5h1orf210, Ca14, Ca3, Cadm1, Calml4, Cap2, Carhsp1, Cask, Cavin2, Cavin3, Ccn2, Ccnd1, Cd99l2,
Cds2, Ceacam1, Cep57, Chac2, Chd9, Chic1, Chka, Cish, Cited2, Clcn6, Cldn3, Clic2, Colq, Cobll1, Col18a1, Coq10a, Coq8a, Creb3l1, Crebl2, Crip2, Crybg2, Csk, Csrp2, Ctsl, Cxcl14,
Cyfip2, Cyp17a1, Cyp1a1, Ahrr, Cyp1a2, Cyp1b1, Cyp26a1, Cyp2u1, Cyp7a1, Cyyr1, Daam1, Dact2, Dbp, Dcaf11, Dgka, Dio1, Dipk1a, Dnajb6, Dnase1l3, Dnmbp, Dock11, Dpy19l4, Dyrk2, Edc3, Edil3, Eef1akmt2,
Eef2k, Efna5, Lbp, Eif4ebp3, Elapor1, Ell2, Elovl6, Eml4, Entpd5, Epb41l1, Eppk1, Erg28, Eri2, Erlin1, Esrrg, Ets2, Exoc3, Exoc3l2, Extl1, Fam117b, Fam171a1, Fam20c, Fam8a1, Fasn, Fbxo5,
Fdft1, Fdps, Fmo1, Fmo4, Foxn3, Fpgs, Gadd45a, Gadd45b, Galnt4, Gas6, Gclc, Gemin6, Ghrl, Glrx, Glud1, Glyat, Glyctk, GM13377, GM14744, Got1, Gpatch4, Gpr155, Grb7, Gria3, Gtf2h1,
Gzma, Hdhd3, Hes1, Homer1, Hsd3b7, Hsf2, Hspa4l, Hsph1, Htatip2, Hycc2, Hykk, Iars2, Id4, Ier2, Ier3, Ift25, Igfbp1, Igip, Il13ra2, Il1r1, Il33, Il6st, Impa2, Inhba, Irx1,
Islr, Itga1, Itga6, Itga7, Itpr2, Ivns1abp, Jade1, Jam2, Kcnj15, Kctd2, Kdsr, Kif26b, Klhl25, Krt18, Krt4, Kyat1, L2hgdh, L3hypdh, Ldaf1, Lect2, Lepr, Lgals9, Lgsn, Lig3, Lin7a,
LOC100909928, LOC102546572, LOC102550246, LOC102551251, Lrig3, Lrp3, Lrp6, Lss, Lyst, Macir, Mafk, Mal2, Manba, Mcam, Mcf2l, Mcts2, Me1, Meis2, Mest, Mex3b, Mgam, Mgarp, Mgat4b, Mgll, Mical2,
Mid1ip1, Mims2, Mindy3, Mknk2, Mllt3, Mmp15, Mospd3, Mrpl43, Mrps2, Ms4a7, Mthfr, Mtmr7, Mturn, Mtus1, Mxi1, Mybl1, Myo1b, Nadk2, Nampt, Nat8f4, Nceh1, Nedd4l, Nedd9, Nek6, Neurl1,
Neurl3, Nfe2l2, Nfib, Nherf1, Noct, Notch2, Nox4, Nqo1, Nr0b2, Nr1d1, Nr1d2, Nr1h3, Nr1i3, Nr3c1, Nrg1, Nudt16, Nup153, Oaf, Olr59, Onecut2, Omd, Osbpl11, Pafah1b3, Pak1ip1, Pank3,
Parp14, Pcp4l1, Pcsk6, Pctp, Pde2a, Pde4b, Pdgfc, Pdk2, Pdk4, Pdp2, Pdzph1, Per3, Pgpep1, Phtf2, Pigx, Pik3c2g, Pkdcc, Pla2g12a, Plcxd2, Plek, Pls1, Plxna2, Pmepa1, Pmm1, Ppcs,
Ppfibp2, Ppp2r5e, Prkra, Procr, Prss32, Prxl2c, Psd3, Ptgis, Ptpn21, Ptpn3, Pxk, Pxmp4, Pxylp1, R3hdm2, Rab30, Rab3ip, Rab40b, Raph1, Rasl10a, Rbm24, Rbp7, Rdx, Reps2, Rfx7, Rgs3,
Rhob, Rhobtb1, Rin2, Rnf141, Rnf170, Rpa1, Rpp38, RT1-CE16, RT1-CE5, Rtn4rl2, Rufy3, Rusc2, Rxrg, S100pbp, S1pr1, Sbk1, Sc5d, Scn4b, Scrn1, Sebox, Sec14l2, Selenbp1, Sema4g, Sephs2, Serinc5,
Sesn2, Sfxn1, Sh2d4a, Sh3yl1, Shb, Shld2, Ska1, Slc10a2, Slc13a4, Slc16a10, Slc16a12, Slc16a6, Slc19a2, Slc1a2, Slc1a4, Slc20a1, Slc20a2, Slc22a30, Slc25a13, Slc25a29, Slc25a33, Slc25a51l1, Slc29a1, Slc2a2, Slc2a5,
Slc34a2, Slc35f6, Slc37a4, Slc41a2, Slc4a4, Slco1a4, Smad7, Smlr1, Smpd3, Snap23, Xdh, Sox13, Sox17, Sox6, Spa17, Spink1, Srxn1, St6gal1, St8sia1, Stac3, Stard4, Stat6, Steep1, Stk24, Stk38,
Dst, Syne1, Tada1, Tbc1d2, Tbc1d31, Tbc1d8, Tbl1xr1, TCPM1, Tead1, Tef, Tek, Tgfbr2, Tgoln2, Thnsl1, Timeless, Tiparp, Tmem106a, Tmem150c, Tmem218, Tmem50b, Tmem64, Tmem86a, Tnfaip8l1, Tnfrsf12a, Tnfrsf19,
Tnfrsf1a, Tob1, Tob2, Tom1l2, Trib3, Tsc22d1, Tshz1, Tsku, Tspan12, Ttc17, Ttc7a, Ttc7b, Ttpal, Tubb2a, Tubb4b, Tut7, Txnrd1, Ube4b, Ugt2b34, Unc5cl, Urad, Usp2, Uvrag, Vgll4, Vxn,
Wasf1, Xiap, Zbtb1, Zbtb20, Zfand2a, Zfp354a, Zfp422, Zfp467, ZMIZ1OS1

Gene list: 6hr 3-methylcholanthrene
